CPC006 T3M10 6H-narciclasine-10.0
Homo sapiens, Enrichr library LINCS L1000 Chem Pert

Set type: genes differentially expressed after treatment with a drug or compound
Resource: https://clue.io/

Up-regulated or higher (200):
ABCA5, ABCD3, ABI2, ACKR4, ACOX1, ACTG1, ADAMTS7, ADCYAP1, ADGRL4, AIRIM, AK2, AKR1B1, ALDH1L1, ALX3, AMDHD2, ANGPTL2, ANK1, ANKRA2, AP2S1, APMAP, APOE, APOOL, AQP1, ARHGAP11A, ARHGAP33,
ARHGAP35, ARHGEF3, ARID1A, ARID5B, ARL2BP, ARL6IP1, ARSD, ASMTL, ATF1, ATP11A, ATP1A1, ATP2B3, ATP2C1, ATP5F1D, ATPAF2, ATXN10, ATXN2L, AURKA, B4GALT4, BAP1, BATF, BCL7C, BCLAF1, BTD, BTN2A2,
C11orf71, C1orf116, C2orf42, C6orf62, CA4, CACNA1B, CACNG4, CACNG5, CALU, CARMIL1, CCDC59, CCHCR1, CCL25, CCR9, CD44, CDC27, CDC40, CDKN1C, CEP104, CETN1, CFH, CIAO3, CILP, CLDN7, CLN8,
COL10A1, COPZ2, CSNK2A1, CTRB2, DCAF11, DGCR11, DGKD, DHRS7, DICER1, DLEC1, DNAAF2, DPM2, DSG2, DSN1, DUSP5, DYRK2, DYSF, EDA, EDEM3, EI24, EIF4E, EIF4EBP2, ELF5, EMC7, EN1,
EPHA3, ESR1, EZH2, FAIM, FAM149B1, FBXL12, FGF6, FN1, FOXC2, FRY, FZD3, GABRG2, GALNS, GGA2, GINS2, GK2, GLP2R, GPC1, GPR107, GPR22, GSTA3, GYPA, H2BC4, HDAC6, HEMK1,
HKDC1, HLA-DRA, HLF, HNF4G, HNRNPAB, HNRNPH3, HOMER2, HOXA1, HSP90B1, HSPG2, HSPH1, HTR5A, HUNK, HYMAI, IGFBP1, IGFBP2, IGHM, IL1R1, ITGA2B, ITM2B, ITPR1, JPT2, KCNMA1, KIF18B, KIF5C,
LAP3, LOXL3, MPC2, MYOZ2, NABP1, NALF1, NFIB, NOS3, NOX4, NPM1, PAX4, PHKB, PKP3, PNP, POLE2, POLR1C, PPP6R1, PRCP, PRELP, PRKAG2, PTPRF, PWP1, RAD50, RAI14, RASA1,
RASL12, REG1CP, RHOV, RNF167, SH3BP5, SLC37A4, SMNDC1, SMYD3, SORBS3, SYK, SYTL2, SZRD1, TAF1A, TAF1D, TAF4, TLCD3A, TMCO1, UBE2C, UBQLN2, UGCG, USP1, UTP14A, ZNF329, ZNF586, ZNF91

Down-regulated or lower (66):
BRD4 ZNHIT6 IGSF3 CHD3 COPB2 CEBPB EGOT ATF7IP CDHR1 CREB1 EIF3M APRT RPL18 CLEC1B AKAP13 OR10J1 ALDOB TNFRSF21 LPGAT1 CAMK2B RNMT CD209 WSB1 ARHGAP25 WDTC1
ALDOA DSP PTPRK ATP9A ADGRB1 CENPM KAZALD1 ASMT PDE4DIP ARAP2 DIAPH1 ZNF783 FN3K ELK4 BABAM2 ZNHIT2 CRY2 GABRR2 NOC2L PPIC CTSL ASPN MAPKAPK2 GBE1 RETREG2
CENPN ANKRD46 BLK CDC25B AOAH PUM2 HBS1L ZNF79 DHRS2 IGF2R DOCK6 AFF1 KRT8P12 MAN2B1 RECK RFX5
